CPC009 HEPG2 6H-BRD-K88784410-10.0
Homo sapiens, Enrichr library LINCS L1000 Chem Pert

Set type: genes differentially expressed after treatment with a drug or compound
Resource: https://clue.io/

Up-regulated or higher (32):
- ADAMTS7 (ADAM metallopeptidase with thrombospondin type 1 motif 7)
- ALG12 (ALG12 alpha-1,6-mannosyltransferase)
- ALOX5AP (arachidonate 5-lipoxygenase activating protein)
- ATF7IP (activating transcription factor 7 interacting protein)
- ATP5MJ (ATP synthase membrane subunit j)
- BCLAF1 (BCL2 associated transcription factor 1)
- CA4 (carbonic anhydrase 4)
- CACNA1I (calcium voltage-gated channel subunit alpha1 I)
- CALU (calumenin)
- CARMIL1 (capping protein regulator and myosin 1 linker 1)
- CBLB (Cbl proto-oncogene B)
- CCDC6 (coiled-coil domain containing 6)
- CD81 (CD81 molecule)
- CDK16 (cyclin dependent kinase 16)
- CDKN1A (cyclin dependent kinase inhibitor 1A)
- CLN3 (CLN3 lysosomal/endosomal transmembrane protein, battenin)
- DICER1 (dicer 1, ribonuclease III)
- DKK3 (dickkopf Wnt signaling pathway inhibitor 3)
- EP300 (EP300 lysine acetyltransferase)
- GNA15 (G protein subunit alpha 15)
- HMBS (hydroxymethylbilane synthase)
- JPT2 (Jupiter microtubule associated homolog 2)
- MAP4K5 (mitogen-activated protein kinase kinase kinase kinase 5)
- NPRL3 (NPR3 like, GATOR1 complex subunit)
- NRIP3 (nuclear receptor interacting protein 3)
- OGFOD2 (2-oxoglutarate and iron dependent oxygenase domain containing 2)
- PTK2B (protein tyrosine kinase 2 beta)
- PYCR1 (pyrroline-5-carboxylate reductase 1)
- RRAGA (Ras related GTP binding A)
- SH3BP5 (SH3 domain binding protein 5)
- SLC5A6 (solute carrier family 5 member 6)
- UTP14A (UTP14A small subunit processome component)

Down-regulated or lower (32):
- ADD3 (adducin 3)
- AGGF1 (angiogenic factor with G-patch and FHA domains 1)
- AMOT (angiomotin)
- APC2 (APC regulator of Wnt signaling pathway 2)
- ATF2 (activating transcription factor 2)
- BTF3P11 (basic transcription factor 3 pseudogene 11)
- CD164 (CD164 molecule)
- CHST3 (carbohydrate sulfotransferase 3)
- CNOT8 (CCR4-NOT transcription complex subunit 8)
- DDR1 (discoidin domain receptor tyrosine kinase 1)
- DSCR4 (Down syndrome critical region 4)
- ELAVL1 (ELAV like RNA binding protein 1)
- GABRR2 (gamma-aminobutyric acid type A receptor subunit rho2)
- GNRHR (gonadotropin releasing hormone receptor)
- IFI44L (interferon induced protein 44 like)
- IGF2R (insulin like growth factor 2 receptor)
- IGFALS (insulin like growth factor binding protein acid labile subunit)
- IL1R1 (interleukin 1 receptor type 1)
- ISL1 (ISL LIM homeobox 1)
- JCHAIN (joining chain of multimeric IgA and IgM)
- KAZALD1 (Kazal type serine peptidase inhibitor domain 1)
- KCNK5 (potassium two pore domain channel subfamily K member 5)
- KIF14 (kinesin family member 14)
- NPM1 (nucleophosmin 1)
- OXCT1 (3-oxoacid CoA-transferase 1)
- PRX (periaxin)
- PSG3 (pregnancy specific beta-1-glycoprotein 3)
- SERPINB13 (serpin family B member 13)
- SPDL1 (spindle apparatus coiled-coil protein 1)
- SRC (SRC proto-oncogene, non-receptor tyrosine kinase)
- TMEM267 (transmembrane protein 267)
- ZNF821 (zinc finger protein 821)
